Set: CRCGN015_HEPG2_48H:C01
Species: Homo sapiens
Database: Harmonizome dataset Carcinogenome Chemical Perturbation Carcinogenicity Signatures
Description: tryptamine 100.0 um perturbation at 48 h in HEPG2 (Carcinogenome)
Set type: small molecule perturbation
Association: gene-small molecule perturbation associations by differential expression of gene following small molecule perturbation
Measurement: gene expression by L1000 assay

Increased expression (658):
TIPARP, UBE2L6, HMOX1, HSD17B11, TRIB3, PPOX, VAT1, CDPF1, IPO13, RAP1GAP, GNAI1, RRAGC, H2BC12, INPP1, CRELD2, HECTD3, YPEL5, CYB5R1, GATA3, CTRB2, CYP17A1, DHRS7, RPL39L, TRIM13, NIT1,
LIN37, CLCN6, IGFBP3, ZFP36, ARHGEF28, ABHD4, ZFYVE26, SFXN3, TMEM53, KCNC4, ZNF133, REM1, SQOR, JUN, RAI2, MAPK7, RTL8A, IAPP, IQSEC2, SARM1, CHAC1, SLC2A6, PIK3CA, OPTN, SQSTM1,
SERPINE1, ANXA4, ELAPOR1, INS, GHRH, NECAP2, EMC7, FBXL7, PEA15, IRF9, SARS1, H2BC21, MARK1, SLC50A1, CRYBA2, FABP4, FILIP1L, IDH3B, RUFY1, BLVRB, APOD, WDR7, FOS, EMC3, GPKOW,
CLPS, STX4, ST7L, ORAI3, WBP2, TMEM43, MCCC1, SUPV3L1, WDR13, CELA3B, SCGB1D2, MAPKBP1, GUCY1A2, RBCK1, SPSB1, VEGFC, CELA2A, ACVRL1, SH3GLB1, GNA15, ADRA2B, SNX3, DRAP1, GBE1, FAM114A1,
MBOAT2, ZFP36L2, ATF3, STAP2, WDR37, GTF2B, CTSK, SCPEP1, SPG11, CDCP1, PRR15L, IL3RA, SCGB2A2, CIDEC, LY6G6C, TCN2, CTRB1, CCL14, PRSS58, HOXB1, CELA2B, ASIC4, DYNC1I2, SYNPO, PNLIP,
GCG, DYNLT1, RPS6KA2, SHC2, CTRC, CRIM1, CBY1, CYP11B1, UROD, HSD3B2, TMBIM1, DOCK1, NCKAP1, IL36R, KLK5, CSRNP2, KRT3, SERPINI2, DYNC1LI1, TMEM140, IL15RA, LDOC1, ARSF, MMRN1, TIMM17B,
OR10H1, APOBR, NOL3, ABLIM3, TNFAIP8L2-SCNM1, ZMIZ1, HCK, FOXJ2, CIDEA, IER5, NUDT9, CACNA1D, GMPR, ZBTB22, HSD17B14, MSI1, RTL8C, CPA1, TPSD1, PTPRT, BECN1, ACLY, NAGK, GSTA1, GDI1,
FFAR3, SEMA6A, KCNA10, CUTA, KLF4, SRPX, PLA2G1B, EHD4, ACVR2A, CLIC2, FAM246A, RGS16, VAC14, CTIF, SLC5A5, UGT1A8, PITX3, HSFX2, CEP15, TM2D1, GADD45B, ELF4, AMHR2, ZNF34, FAH,
PRDM12, CYP21A2, STX8, CALHM2, MAF, ZNF821, BLCAP, INPP4B, SLC7A7, NR5A1, DUSP28, PANK2, KIAA0319, CSRNP3, WNT6, KISS1, APOA4, JADE2, WFS1, SYNE3, PHF1, PGRMC2, HTRA2, OSER1, LILRA4,
MTMR14, DIPK1A, GJA3, MOSPD1, SLC25A24, UGDH, IL25, METTL25B, IFI27, IFT27, TCEAL9, INA, GPR37L1, SCGB1D1, TSPAN15, OXT, IL10RA, MYH9, DUSP11, SRP14, SERPINB2, DDX41, VPS16, LHFPL2, LY96,
P4HTM, STX12, NT5E, EXD3, NVL, GBP2, DAAM2, LILRA3, FIG4, CYTH1, PIGH, NXPH3, UNC13A, NXPH4, KRT32, STBD1, TTC23, SDC3, SHB, TCEA2, PLIN1, TSPO, ARID5A, CDKL3, ID2,
PRRG3, DENND2A, TXNRD1, CDC42EP1, RBP3, WNT11, KANK3, CLIP3, NRSN2, GDAP1L1, ENTPD3, KIR2DS2, MMRN2, DOC2B, KCNS3, ADCYAP1R1, CELA3A, TNFRSF21, HOXA3, NAGLU, IL12RB1, GAS6, CYTH4, TSHZ2, OSGIN1,
HHLA1, LRRC42, RAB11FIP5, UGT1A10, OPRD1, TH, STMN2, AHNAK, HCFC1R1, SDCBP, OR2F1, KYAT3, FAAP20, PPIL6, SCN5A, CCL27, NDRG4, CYP4B1, PRSS23, PLPPR4, SLC15A3, LARP6, TP73, MTCH1, ADGRL4,
CD63, KIF3C, GSTA3, NPFFR1, HPSE2, KCNA1, SLC25A28, CRLF2, STAT5A, EXOC1, CSDC2, AMELY, H2AC19, LRRC32, OR3A3, SLC22A17, FBXL8, TRIP4, NPTX2, PRAMEF13, TUBAL3, SEMA6B, MAST4, PNPLA6, CXXC4,
PSMF1, ENDOU, ALAS1, GAL3ST1, MOCS1, SLIT3, AMDHD2, SUCO, PDE6A, GPR137B, PLPP3, PI4KB, PFKM, RPS6KA6, SYP, PLA2G2F, HSPA12A, TMEM35B, SMIM40, KIF13B, QRICH1, BCAN, CDIP1, CAMK1, SLC37A1,
IL1B, CLCN7, EXOSC4, CHN1, MBD1, GPR75, DEPP1, SLC17A5, EIF1B, MMP2, SMARCD3, CA7, AK5, ACE, SCARB1, CRYBG2, HSPA2, PAMR1, FST, NCSTN, FKBP6, TNFRSF8, NSFL1C, AKR1B1, SST,
CALML3, SHARPIN, FAM50A, RNF111, FUT1, ZC2HC1A, ARL8B, ANXA9, TSKU, NFKBIL1, PDE8B, MINDY3, WNT7A, ACR, SMPDL3A, WBP1L, MEOX2, NOTCH2NLB, VTCN1, TFE3, ZBTB40, NMNAT2, NR4A1, FAM110B, CDH5,
SCGB2A1, MPST, ANGPTL2, MAN2B2, RGS9BP, EHD2, ATP6V0A1, S100A5, UCP1, AP3S2, SDF2, OXTR, MLPH, FGF23, IL20RA, TOMM34, TMSB15C, PLEKHG6, CHRNG, LAMTOR5, VPS39, KCTD17, NECAB2, PRKAR2B, CCDC92,
TENT4A, SLC52A1, YJU2B, TDRD12, GPR132, PLPP2, DAGLA, RAB5IF, RASL10A, TTLL12, DIPK2B, EHF, BDKRB1, RNF25, CSGALNACT2, CRYBB1, LRFN3, GJA4, FUT5, SLC6A9, ILKAP, RAB29, SLC6A11, HIVEP3, WDR91,
ARHGAP29, PTPRE, SSTR3, MXI1, GNAZ, CREB3L4, PRAMEF12, TESK1, MAB21L4, GPNMB, SEC61G, SNCG, KRT6B, ITGA5, SOCS2, ARNT2, CHRM4, ATOSB, HADHB, CHST7, SEZ6L2, SLC67A1, ZSWIM8, GBA1, PTPRN,
RNF187, UPK1A, PDGFRA, TNXB, LRRN2, AQP7, PNLIPRP1, SNAI2, HERC2, EMX1, CYP11A1, DNAL4, CACNA1C, CAB39L, RUSC2, SOD3, AP1M2, ARHGAP9, MMP27, ZSCAN9, TP53I3, REC8, RAB43, PTP4A3, ADAM9,
TLN1, MTSS2, GATA6, GBX2, CRISP3, SNAP29, KRT24, INHBB, FAM13B, CABP2, FGF5, LPAR1, CD34, APBA2, CD36, GUCA2B, PDGFD, CCN5, SOX13, PDE2A, ANO2, ATP6AP1, HS1BP3, FAM90A1, DCAF8,
ARHGEF16, HMGXB3, USP3, APOL3, FABP3, FEM1C, RAP1A, IFT57, POFUT2, DNAJC17, ATP6V0E1, TMEM165, LPGAT1, PLEKHG3, MTSS1, TMPRSS5, RND3, CDSN, SLC12A8, GBX1, LPAR3, PCSK2, NUPR1, TREH, THBD,
BNC1, SCG5, CREBL2, DDRGK1, HDAC9, CDH22, NPY4R2, MLH1, RASSF2, GORASP1, MYO1D, TTLL1, TTLL7, PARP6, BRME1, OR1E1, CEMP1, NOVA2, LYRM1, GATA1, STUB1, PKD2L1, FLNC, HLX, CGRRF1,
MYCT1, HSPA6, LONP1, EMILIN2, GABRR2, MVK, PLXNC1, ZNF250, MAFG, LRP2, NOX4, RAB5B, TMPRSS3, PMM1, SLC6A8, DNAJA3, ATG14, STN1, GPR27, ACTN3, GFRA4, ADRA2A, AKR1C3, ADIPOQ, RASL12,
MOK, EPS8L1, SLC38A6, PPP1R15A, RNF19B, LMOD1, RHOQ, MED9, WASHC3, MAP3K5, DEDD, ARL4C, EMCN, ST6GALNAC2, NOTCH4, SPINT1, MRAS, GREM2, MFSD6, LZTR1, MX1, CLCA2, PROCR, PPP1R13B, KLF15,
TMOD1, NFATC4, GDF3, SSPN, NCF2, CD40, CABYR, ACO2

Decreased expression (730):
TOP2A, CDC20, RPS4Y1, CCNA2, DLGAP5, TPX2, S100P, PLK1, CCNB1, KIF20A, KIF4A, BIRC5, CCNB2, MCM10, RACGAP1, ASPM, CDC45, TTK, CENPE, APOA2, MAD2L1, KIF15, ASF1B, TTF1, NAE1,
EZH2, NUP85, LMNB1, SLC25A13, B4GAT1, HMMR, DBF4, NDC80, KIF11, TRIP13, CDK1, RFC3, PRPF4, MKI67, KIF14, MCM6, CEBPZ, SHCBP1, CDCA4, COG7, MYBL2, PIK3R4, CSE1L, ATAD2, VRK1,
NCAPG2, TDP1, PSMD10, FANCC, C5, ERCC6L, PROM1, PTTG1, SPOUT1, GINS2, LBR, PRC1, CKAP5, FEN1, HSPD1, SEH1L, NUSAP1, MTPAP, CENPA, TCERG1, ANP32E, RFWD3, RBM28, ZWILCH, KIF18A,
EPB41L2, SUZ12, ASDURF, CENPN, PSIP1, CEP55, FBXO5, OIP5, KPNA2, TOMM20, CEP76, DDX10, ABCE1, AURKA, BRCA1, B4GALT6, NAT10, SBNO1, SLC35F2, SUV39H1, BLM, NPR2, MCM7, SNAPC1, POLR1A,
TARBP1, MIS18A, ABT1, HJURP, NCK1, PPP2R3C, DEPDC1, TRAM2, SLC25A40, NEK2, THOP1, VDAC1, CDCA3, USP1, MTIF2, DHFR, NIP7, CKAP2, PRPF39, PAXIP1, ANKRD40, H2AZ2, NUP160, CDKN3, THOC2,
NME1, TIPIN, TRIM28, FANCI, IPO5, STMN1, HMGB1, CEP63, LAX1, TOPORS, GNL3, IARS2, NUP93, CDC6, RRM1, KIF18B, GPHN, PDE3B, MRPS7, EXO1, POLR1G, MBIP, LIPT1, PRMT1, LOC112694756,
NEIL3, PLK4, CTCF, PAK1IP1, PCLAF, DSG2, MRPL3, NKRF, C1GALT1, ZNF551, POLA1, APOH, CDCA8, ORC6, BUD23, GTF3C4, DNAJC9, RFC2, POMK, ZNF428, DNA2, TEFM, UTP18, SPDL1, KIFC1,
DDX56, NUDT15, SLC27A5, GLG1, BRIX1, MCM3, UBE2S, SUPT16H, GMDS, NLE1, KNOP1, OSGEPL1, RRM2, STX17, OBI1, PACSIN3, CYBA, U2SURP, RMI1, YEATS4, POLE3, UCHL5, PECR, RBMX, TAF9B,
CHCHD7, SLC7A6, NCAPH, MAP4K4, KIF23, MSH2, DPH2, COBL, ATP5MF, SPTAN1, USP21, POLR1F, TK1, TEX10, JPT1, LBHD1, EIF2S3, BANF1, CTR9, CWC25, ANAPC15, S100B, MYCBP, PM20D1, SPAG5,
KYAT1, CDC37L1, POLR3D, SDHAF3, BORA, ARL6IP1, SLC25A2, CASP8AP2, DHX29, HNRNPF, ARPC5L, RCOR1, IFITM2, NOL11, FYN, DTL, TRMT11, BUB1B, MSL2, AKIRIN1, XPO1, SEPTIN6, SLC39A7, MAK16, EFEMP2,
EIF4E, SLC27A2, SARS2, XRCC5, RNMT, AGMAT, PUS3, PAICS, AFG3L2, AHCTF1, CAPRIN1, PPP1CA, CCNF, ZNF184, BZW1, SRSF3, MPHOSPH9, HAUS6, ACTR3B, ENTR1, RPAIN, BCCIP, SLC37A4, HMGA2, CRTAM,
GEMIN6, NUTF2, TROAP, PUS7, CHEK1, ELOVL6, HMGB2, TRAPPC8, POLA2, PPM1H, CD320, GINS1, UBE2C, STAT3, PDSS1, FRAT2, NUP37, EIF5B, TMEM185B, HACD3, MRPL16, LUC7L3, LIN7C, REXO4, CENPF,
CHRNA5, PAQR3, ARMC6, ENOPH1, AIMP1, NUBPL, DONSON, KNTC1, SMC4, MDN1, CRIPT, CRLF3, WDHD1, COL2A1, ZNF761, PMPCA, DDX52, UAP1, KAT7, CHRNA9, HAUS4, EXOSC9, NEMF, ZBTB39, ZBTB11,
SLC35A1, BLMH, RSAD1, NCAPG, INTS13, MSH6, PIMREG, SIRPG, FKBP3, RBM14-RBM4, IPO7, ELAVL1, POU2F1, NOLC1, LRIG3, RNASE7, MTR, KRR1, POLR2D, RINT1, COA4, UXT, POP5, HNRNPA2B1, MCM5,
RPAP3, IL1RAP, ZNF443, PPARGC1A, GEMIN2, AKR1D1, UTP20, PNN, GTPBP4, COASY, CLN6, NELFB, GEMIN4, SCRG1, NUFIP1, CCNJ, RBM25, CLEC11A, TFDP1, ANKRD49, HMGB3, COQ3, COL9A3, AATF, BCLAF1,
RPS26, VCPKMT, CDK2, MTF2, MRPL42, ZNF134, URB2, NCBP2, OGDHL, NMD3, SSRP1, BUB1, ADGRA3, CLPX, SNRPD2, NDUFAF4, FCHSD2, FXN, PRUNE1, TOMM70, IFITM1, HOXC10, F9, HEATR1, TFAM,
SAC3D1, DSN1, AURKB, CD19, NARS2, PFAS, LDLRAP1, CBX3, SEPHS1, MRPL17, NFYB, SPOP, CPSF6, WDR43, PRPF19, SRP54, PUM2, DUSP14, CARMIL1, ZNF146, HAL, ARMC1, KDM1A, ZNF107, SLC25A10,
KIF22, TIMM8A, HPD, ZDHHC6, HMGN2, MRPL12, RTL10, LIME1, BAG4, TRMT5, SH2B2, KDSR, SEMA4D, MED17, DKC1, ECT2, FFAR2, NEK4, RPL35, GABPA, TAF11, ESF1, CKS2, IPO4, CDT1,
GUF1, LYRM4, GPATCH1, ING1, MRFAP1L1, LYRM2, HSP90AA1, ALDH5A1, DDX18, CENPM, SHQ1, AASDHPPT, CARHSP1, AHCY, FANCA, RFC4, SMARCA4, GALK1, TRDMT1, PROSER1, FRS2, IBTK, GLDC, MRPS33, SMCHD1,
PPP1R8, ENOSF1, NUP107, FOXM1, ANP32B, IGFBP4, TMPO, RANBP6, PPP2R2A, RRS1, RBBP4, SLC5A6, SPC25, HELLS, PIPOX, NUP62, MRS2, SLC35H1, DBR1, GGNBP2, MDC1, JARID2, DNAJC2, FUT4, COIL,
ZNF281, RANBP9, SEL1L3, PTPRG, SPPL2A, GRB2, EEF1E1, CAND1, TMEM267, CEP85, NCOA3, FERMT2, ZAP70, AGPAT5, CBX1, ATP5MC1, CALCA, SNRPA, AUNIP, ANKRD17, USP11, C8A, RHOH, PPM1G, MAGEA12,
NAA35, DCTN5, HOOK1, MRPL35, HSF2, EML4, SSR1, TLE3, CNTRL, MIS12, CSTF2, TIMELESS, DSCC1, CTPS2, CSTF1, MRPS2, NUP98, PBK, TACC3, SERBP1, SET, SRSF1, RCN3, QSER1, MRPS18B,
WAPL, ZWINT, EIF3E, ST20-MTHFS, MRPS27, POLR3G, CALML4, NONO, ADH5, PTGES3, ADPRM, SPRY2, KANSL1, GGH, UIMC1, PLAG1, KIN, TMF1, FNBP4, FBXL4, MNS1, METTL18, PGAP2, SRBD1, ANAPC1,
PALB2, ISG20L2, LRP5, NCAPD3, NOL8, PAGR1, CHSY1, DCP2, MSH3, ATAD5, SLC6A14, PPIG, PUS1, FZD7, KIF20B, CLPB, SOBP, CCDC59, ALG6, FUS, CEP57, SELENOT, ACTG1, LSM2, ATG5,
KLHL26, NNT, SETX, CEP170, GID8, ASB7, NUDT21, PSMC3, API5, LYSET, PNISR, CBLL1, F7, GALNT1, VAV3, ANKH, TBC1D1, CD247, PRELID3A, CNNM3, NOC3L, SCFD1, DDX46, TUBD1, RCC1,
ATP6V1B2, PPP6C, TUBB4B, NPM1, NAA15, COMMD3-BMI1, CCDC88C, RBM4, POLR3K, PSMA4, EMILIN1, TRIM9, YAP1, PRKDC, IFT88, TMEM33, CTPS1, SYNCRIP, RRN3, CPB2, ZNF672, NUP155, ARMCX5, FAM216A, NUP205,
STIL, PSMD5, CCDC15, UNG, RAB27A, PROX1, THOC1, SMC5, ABHD17B, NUP88, PDS5B, SFMBT1, TADA2A, RPH3A, PAAF1, REV3L, CHRNB1, MCRS1, STAT5B, ESRP2, SACS, MAPK13, SIX1, ARPP19, INPP5F,
FAM20B, POU2AF1, CCT8, MARCKSL1, PSMB7, THUMPD1, CCL16, SMIM8, TF, CRLF1, ARHGAP19, SETD6, ZNF518A, KAT8, SHTN1, TBCE, SRP72, PITPNM1, PIP4K2B, RANBP2, TMEM258, CDR2, ALG8, UPF2, HNRNPM,
PARP1, PAFAH1B3, CHD1, DHTKD1, PNO1, TAF12, MRPL39, SENP2, ZNF106, PSMG2, GPN3, WAC, CNOT9, ABI2, SLC31A1, PCYOX1, PSRC1, NDC1, ZMYND11, PPM1A, PARPBP, HAPSTR1, ECHDC1, PRMT3, TMEM168,
P2RY13, DENND1C, NFYA, TDRD3, CFAP20
